Gene list: MAPKAPK5
Organism: Homo sapiens
Source: Harmonizome dataset LINCS L1000 CMAP CRISPR Knockout Consensus Signatures
Set type: gene perturbation
Association: gene-gene associations by differential expression of gene A following perturbation of gene B
Measurement: gene expression by L1000 assay
mitogen-activated protein kinase-activated protein kinase 5. The protein encoded by this gene is a tumor suppressor and member of the serine/threonine kinase family. In response to cellular stress and proinflammatory cytokines, this kinase is activated through its phosphorylation by MAP kinases including MAPK1/ERK, MAPK14/p38-alpha, and MAPK11/p38-beta. The encoded protein is found in the nucleus but translocates to the cytoplasm upon phosphorylation and activation. This kinase phosphorylates heat shock protein HSP27 at its physiologically relevant sites. Two alternately spliced transcript variants of this gene encoding distinct isoforms have been reported. [provided by RefSeq, Nov 2012] (NCBI Entrez Gene Database, 8550)
Link: https://ncbi.nlm.nih.gov/gene/8550

Increased expression (250):
XIC, SCGB1D2, LTF, HS2ST1, PLOD2, SMC1A, NRGN, HBD, TFPI2, CNN3, SLC16A1, MAMLD1, RGS4, MAL, PDGFC, SCGB2A2, CD200, CCNB1IP1, EMX2, H1-0, SERPINB2, ELANE, KMO, RALB, EREG,
IFITM3, PTGER3, CST7, STEAP1, HSPB1, MSX1, RNASE2, TPM4, PRKCB, SNCA, HACD2, HOXB7, KDM6A, CTSG, BMI1, KRT7, HOXB2, WT1, NVL, RNF167, AKAP12, TBL1X, PFKP, SPOCK1, MICAL2,
PPBP, CHI3L2, NPY, HACD1, NPR3, PMEPA1, KYNU, CIAO3, AP1S2, CDC20, TREM1, GPX1, CSTA, CSRP3, SLC12A8, CHMP4A, HSPA12A, NMB, COCH, HPSE, MT2A, PPP3CB, CLIC4, SERHL2, RGS10,
STAG3, SCGB2A1, IGFBP5, PIP4K2A, SIRT3, BCL2A1, PF4, MRPL33, CORO1C, PLEK, GZMH, IL2RB, LST1, BCHE, CAMK2N1, S100B, USP3, PRAME, MS4A3, ATP2B4, KRT10, PCP4, ANXA1, MMD, MPHOSPH8,
DAD1, APOBEC3B, SHTN1, PEG3, LCP2, COMMD3, LRRC8D, PLIN1, PRSS21, XCL1, GNLY, GINS1, VCAM1, ACTR3, STAT4, TNIK, SNAP25, GZMA, CCN3, GZMK, SLC5A6, VAV3, ERGIC2, DHTKD1, UXT,
PTH2R, ADIPOQ, MS4A1, DHRS2, PENK, PPP1R1A, RNF130, CTPS1, ZDHHC6, GPR88, KRT14, SELL, CUL4B, SKAP2, LIMS1, ABHD10, SNX10, PRKACB, DEPTOR, MFAP3L, YME1L1, SNRPB2, CEMIP, MAST3, RFC5,
RPS17, VTCN1, ST3GAL6, TMEM126B, ALOX5AP, RPL26, GNAO1, UPF2, HPGD, CASC3, GSTO1, PGAM1, IFITM2, CALML5, SEC11A, PRSS8, HNRNPH1, CD40, DNMT3A, SPEN, CRIP1, AMIGO2, MPO, HERPUD1, TRMT2B,
PIN1, PPP2R3C, LYST, APOC1, P2RY14, CD83, VCAN, ANO3, MICA, DENND4B, PHYH, MGST3, LRIF1, NKX2-2, DNM3, GYPC, CPOX, CITED2, MAP4K4, IQGAP2, SLC25A14, POLR2D, SERPINA3, MRPS16, RNF144A,
TMEM223, ZNF266, EEF1B2, GNAS, TCEAL1, SMG7, IARS2, CHKB, RPIA, DCT, UBB, ENTPD6, GALNT1, MPHOSPH6, TIMM9, PRKAR2B, ARMCX3, WASF1, RABEP1, RPL5, MFF, NETO2, PRF1, APOBEC3G, ACTR2,
NCAM1, HUWE1, MRPL49, PLEKHB1, SMC6, FAM171A1, FLNA, DENND5A, CCK, AIM2, SMARCA1, MRPL57, STK32B, ALDH1A2, NEDD8, DAZAP2, MMP8, CTNNBL1, CCL5, RELB, SLC1A3, DNAJA3, PRKCA, SOAT1, MEIS1

Decreased expression (250):
RPS4Y1, EIF1AY, KDM5D, CXCL14, RGS5, GPX2, FGFR3, CYP4B1, FCGBP, CFH, SSBP2, ANOS1, SDC2, TFF3, KLF5, TMEM176B, DDX3Y, MAP7, LGALS4, TSPAN8, SPRY2, ACKR3, CCN2, MMP3, PODXL,
ELN, XPO7, CHP1, PDGFRL, PLA2G2A, TCIM, CSRP2, MFAP4, MGLL, PLPP3, SERPINB5, SIK1, ACTG2, WDR7, TRIM29, ADO, PBX3, COL14A1, CLU, VWF, SPRY1, SPINK1, SOD3, APOLD1, PLEKHA5,
AKR1C3, LIMCH1, MYH11, BHLHE41, ALDOB, MGP, MTUS1, GREM1, FBLN1, JCHAIN, CH25H, FOXF1, CDH1, PTPRD, COL16A1, AKR1C1, DAXX, DSG3, AQP3, ID1, FIS1, PPL, OLFM4, TOB1, EPHB2,
A2M, PERP, ADGRF5, PBK, SASH1, TMEM176A, PCOLCE, USP9Y, PTPRZ1, RHOBTB3, SLC7A11, EXPH5, GOLIM4, ETS2, TCF4, CLEC3B, FBLN5, RPS6KA2, DACH1, BMP2, MNAT1, SOWAHC, TMT1A, GAREM1, SELENOP,
STC1, AKR1C2, KLF4, TPPP3, BTG1, HSPB8, SLIT2, PLXNA1, SCGB1A1, AGR2, AK1, CCNA2, NES, L1TD1, AUTS2, MUC2, IL7R, C1R, AQP1, ZSCAN18, GLT8D2, DOCK9, S100A11, ACTC1, GUCY1A1,
CLIC5, PCDH17, NLGN4X, ACP5, TACSTD2, HOMER1, KIAA0930, SGK1, GAL, KRT20, LMNA, TACC2, KRAS, FZD10, GRN, SELENBP1, RNASE1, MUC13, IL20RA, TNNC1, SEMA6A, DPYSL3, DDIT3, E2F2, FBLN2,
UCP2, PHLDA1, ATF3, RASA4, CXCR4, NEBL, ABHD2, SLC38A1, TNNT1, FGFR1, ADIRF, CD163, ANXA4, PALLD, AKR1B10, DYNC1LI2, MFHAS1, FILIP1L, NTRK2, REG1B, FAIM, OXTR, TMEM47, CEACAM5, FAM107A,
FABP1, DAAM2, TP63, CYTIP, RELN, LPIN1, MMP12, IMPA2, LTBP4, CCL21, PIGN, EMP2, ZDHHC11, TAGLN, GPNMB, AHNAK2, PLK1, DUSP7, LAMA2, CDK5R1, STAP2, BRD2, FKBP5, SERPINF1, LAMA5,
AOC1, SYNM, PTPRN2, CREB3L1, TTN, SEMA3F, ASS1, NPEPL1, DDR2, ADH1C, MIR22HG, CLIC3, COL3A1, MVP, KLF13, NR3C2, FBP1, PELI1, MUC4, FMO2, POU2AF1, DPEP1, MAPKAPK5, MAT2A, CALML3,
EPHA2, RRAD, OLFML1, C4BPA, SPINT1, MAB21L2, STAB1, CTSK, MAOA, MAST4, HSPA4L, FOXF2, EZR, WEE1, SPINK4, SERPINB3, WFDC1, DYNLL1, TBC1D8, LAMB3, MMP10, PLPP1, ASPN, ARHGEF40, ICMT
